Organism: Homo sapiens
Source: Harmonizome dataset Tahoe Therapeutics Tahoe 100M Perturbation Atlas
Set type: drug perturbation
Association: gene-drug perturbation associations by differential expression of gene following drug perturbation
Measurement: gene expression by RNA-seq

Increased expression (100):
DDX1 AKAP12 VCL EXT1 RNF213 PLAT FAM13A PRKCA MYCN NRG1 NALF1 PPM1D UBR5 ZSWIM6 MDM2 SLC6A6 TIMP3 REV3L THSD4 PSD3 ITPRID2 IGFBP3 GBE1 ASCC3 RNF150
PDLIM5 PTPRM PRRC2B SPAG9 B3GALT1 HIVEP2 FNBP1 CUX1 AKT3 ZC3H11A MSI2 MTHFD1L CAMK1D FDXR EEF1A1 DTNA LINGO2 MACF1 ATXN2 CNOT1 ZNF638 NFE2L1 NBEA ZBTB20 CPED1
CADM1 AUTS2 PTPRS CLTC NES PCBP2 DPH6 PDE3A FNDC3B KCNMA1 SLC5A3 GOLGB1 RAD51B VEGFA SMAD3 VCAN SREBF2 MYH9 ST6GALNAC3 GSE1 PDE4D SLITRK6 ANTXR1 BPTF ZNF146
SETD5 BICD1 FAM107B AGAP1 GMDS IGFBP5 RERE ACTN1 FKBP1A MCL1 SEPTIN9 HUWE1 PRKCE LARP4B RUNX2 KCTD16 COL4A1 CREB3L2 VMP1 FLT1 SIK3 PLK2 DYNC2H1 MARK3 UACA

Decreased expression (100):
- PTMA (prothymosin alpha)
- GAPDH (glyceraldehyde-3-phosphate dehydrogenase)
- RPL23 (ribosomal protein L23)
- RPLP1 (ribosomal protein lateral stalk subunit P1)
- VIM (vimentin)
- RPL35A (ribosomal protein L35a)
- TMSB10 (thymosin beta 10)
- TPT1 (tumor protein, translationally-controlled 1)
- FTL (ferritin light chain)
- EIF1 (eukaryotic translation initiation factor 1)
- RPS6 (ribosomal protein S6)
- RPS3 (ribosomal protein S3)
- RPL19 (ribosomal protein L19)
- RPL34 (ribosomal protein L34)
- RPS19 (ribosomal protein S19)
- RPL38 (ribosomal protein L38)
- NAMPT (nicotinamide phosphoribosyltransferase)
- RPL12 (ribosomal protein L12)
- RPLP0 (ribosomal protein lateral stalk subunit P0)
- HIF1A (hypoxia inducible factor 1 subunit alpha)
- RPS27A (ribosomal protein S27a)
- NUCKS1 (nuclear casein kinase and cyclin dependent kinase substrate 1)
- RPL13A (ribosomal protein L13a)
- RPS24 (ribosomal protein S24)
- RPS12 (ribosomal protein S12)
- FMN1 (formin 1)
- GNAS (GNAS complex locus)
- RPL27 (ribosomal protein L27)
- HSP90AA1 (heat shock protein 90 alpha family class A member 1)
- MAP1B (microtubule associated protein 1B)
- S100A6 (S100 calcium binding protein A6)
- B2M (beta-2-microglobulin)
- RPL17-C18orf32 (RPL17-C18orf32 readthrough)
- RPL37A (ribosomal protein L37a)
- HMGB2 (high mobility group box 2)
- MARCKS (myristoylated alanine rich protein kinase C substrate)
- RPL32 (ribosomal protein L32)
- RPL35 (ribosomal protein L35)
- CDH10 (cadherin 10)
- RPL31 (ribosomal protein L31)
- ARHGAP5 (Rho GTPase activating protein 5)
- RPL30 (ribosomal protein L30)
- KPNB1 (karyopherin subunit beta 1)
- COL1A1 (collagen type I alpha 1 chain)
- RPS27 (ribosomal protein S27)
- RPL26 (ribosomal protein L26)
- TPI1 (triosephosphate isomerase 1)
- SYT1 (synaptotagmin 1)
- HSPA5 (heat shock protein family A (Hsp70) member 5)
- NAP1L1 (nucleosome assembly protein 1 like 1)
- NCAM2 (neural cell adhesion molecule 2)
- UQCRB (ubiquinol-cytochrome c reductase binding protein)
- CD36 (CD36 molecule (CD36 blood group))
- RPL36 (ribosomal protein L36)
- S100A9 (S100 calcium binding protein A9)
- RPS21 (ribosomal protein S21)
- RPS14 (ribosomal protein S14)
- IGF2 (insulin like growth factor 2)
- SCN9A (sodium voltage-gated channel alpha subunit 9)
- ENO1 (enolase 1)
- PRRC2C (proline rich coiled-coil 2C)
- MT2A (metallothionein 2A)
- H3-3B (H3.3 histone B)
- RPL8 (ribosomal protein L8)
- DDIT4 (DNA damage inducible transcript 4)
- ERO1A (endoplasmic reticulum oxidoreductase 1 alpha)
- RPS29 (ribosomal protein S29)
- ACTG1 (actin gamma 1)
- RPLP2 (ribosomal protein lateral stalk subunit P2)
- LMNA (lamin A/C)
- SQSTM1 (sequestosome 1)
- ARL6IP1 (ARL6 interacting reticulophagy regulator 1)
- LUC7L3 (LUC7 like 3 pre-mRNA splicing factor)
- TNPO1 (transportin 1)
- RACK1 (receptor for activated C kinase 1)
- AHNAK (AHNAK nucleoprotein)
- TRIO (trio Rho guanine nucleotide exchange factor)
- NME2 (NME/NM23 nucleoside diphosphate kinase 2)
- THOC2 (THO complex subunit 2)
- FN1 (fibronectin 1)
- PPIG (peptidylprolyl isomerase G)
- RPS17 (ribosomal protein S17)
- PNISR (PNN interacting serine and arginine rich protein)
- PKM (pyruvate kinase M1/2)
- RPS8 (ribosomal protein S8)
- ATP2B1 (ATPase plasma membrane Ca2+ transporting 1)
- RPL4 (ribosomal protein L4)
- HSPD1 (heat shock protein family D (Hsp60) member 1)
- CANX (calnexin)
- RPS16 (ribosomal protein S16)
- RPL9 (ribosomal protein L9)
- SSBP2 (single stranded DNA binding protein 2)
- TOP2A (DNA topoisomerase II alpha)
- GOLGA4 (golgin A4)
- SCD (stearoyl-CoA desaturase)
- RPL11 (ribosomal protein L11)
- PRPF40A (pre-mRNA processing factor 40A)
- GARS1 (glycyl-tRNA synthetase 1)
- PELI1 (pellino E3 ubiquitin protein ligase 1)
- RPS4X (ribosomal protein S4 X-linked)

Set: Doxorubicin (hydrochloride)_CHP-212
Doxorubicin (hydrochloride) perturbation in CHP-212 cell line (Tahoe Therapeutics)
